# CPC006 SKM1 6H-16beta-bromoandrosterone-11.1

Organism: Homo sapiens
Source: Enrichr library LINCS L1000 Chem Pert
Set type: genes differentially expressed after treatment with a drug or compound
Resource: https://clue.io/

Up-regulated or higher (77):
- TBC1D1 (TBC1 domain family member 1)
- CYP2J2 (cytochrome P450 family 2 subfamily J member 2)
- GUF1 (GTP binding elongation factor GUF1)
- EI24 (EI24 autophagy associated transmembrane protein)
- CD40 (CD40 molecule)
- SMC1A (structural maintenance of chromosomes 1A)
- ATP6V1E1 (ATPase H+ transporting V1 subunit E1)
- PPID (peptidylprolyl isomerase D)
- PPP1R7 (protein phosphatase 1 regulatory subunit 7)
- PTPN22 (protein tyrosine phosphatase non-receptor type 22)
- NREP (neuronal regeneration related protein)
- PTPRJ (protein tyrosine phosphatase receptor type J)
- EMILIN1 (elastin microfibril interfacer 1)
- DLGAP4 (DLG associated protein 4)
- RPA2 (replication protein A2)
- PLCB3 (phospholipase C beta 3)
- PKLR (pyruvate kinase L/R)
- IFNGR1 (interferon gamma receptor 1)
- RADX (RPA1 related single stranded DNA binding protein, X-linked)
- HDGFL3 (HDGF like 3)
- HSP90B1 (heat shock protein 90 beta family member 1)
- PTGDR (prostaglandin D2 receptor)
- MOG (myelin oligodendrocyte glycoprotein)
- DNMT1 (DNA methyltransferase 1)
- TNK2 (tyrosine kinase non receptor 2)
- CASKIN2 (CASK interacting protein 2)
- ASB4 (ankyrin repeat and SOCS box containing 4)
- NAXD (NAD(P)HX dehydratase)
- DICER1 (dicer 1, ribonuclease III)
- KLHL9 (kelch like family member 9)
- CHAC1 (ChaC glutathione specific gamma-glutamylcyclotransferase 1)
- DKFZP434A062 (uncharacterized LOC26102)
- AKAP13 (A-kinase anchoring protein 13)
- MPZL1 (myelin protein zero like 1)
- PKP3 (plakophilin 3)
- ANKRD12 (ankyrin repeat domain 12)
- IGHM (immunoglobulin heavy constant mu)
- IDUA (alpha-L-iduronidase)
- TAPBPL (TAP binding protein like)
- C5 (complement C5)
- SFRP1 (secreted frizzled related protein 1)
- ADAM10 (ADAM metallopeptidase domain 10)
- CRCT1 (cysteine rich C-terminal 1)
- ATP6V0B (ATPase H+ transporting V0 subunit b)
- DAPK1 (death associated protein kinase 1)
- CHRNA5 (cholinergic receptor nicotinic alpha 5 subunit)
- MLEC (malectin)
- PHGDH (phosphoglycerate dehydrogenase)
- PTK2B (protein tyrosine kinase 2 beta)
- B9D2 (B9 domain containing 2)
- P4HA2 (prolyl 4-hydroxylase subunit alpha 2)
- RAP2A (RAP2A, member of RAS oncogene family)
- CLCN7 (Cl-/H+ antiporter 7)
- KCNQ2 (potassium voltage-gated channel subfamily Q member 2)
- APOC1 (apolipoprotein C1)
- CTF1 (cardiotrophin 1)
- SPACA9 (sperm acrosome associated 9)
- PMS2P5 (PMS1 homolog 2, mismatch repair system component pseudogene 5)
- DRD1 (dopamine receptor D1)
- STIMATE (STIM activating enhancer)
- TJP1 (tight junction protein 1)
- ADH5 (alcohol dehydrogenase 5 (class III), chi polypeptide)
- CCHCR1 (coiled-coil alpha-helical rod protein 1)
- KLHL21 (kelch like family member 21)
- KLK3 (kallikrein related peptidase 3)
- CLTA (clathrin light chain A)
- PHKA1 (phosphorylase kinase regulatory subunit alpha 1)
- GBE1 (1,4-alpha-glucan branching enzyme 1)
- PTMA (prothymosin alpha)
- MAP7D1 (MAP7 domain containing 1)
- ALDH18A1 (aldehyde dehydrogenase 18 family member A1)
- DTL (denticleless E3 ubiquitin protein ligase adapter)
- PDIA5 (protein disulfide isomerase family A member 5)
- BATF (basic leucine zipper ATF-like transcription factor)
- FPGS (folylpolyglutamate synthase)
- DSG2 (desmoglein 2)
- ALOX5AP (arachidonate 5-lipoxygenase activating protein)

Down-regulated or lower (50):
- ACOT9 (acyl-CoA thioesterase 9)
- ACRV1 (acrosomal vesicle protein 1)
- ACSBG1 (acyl-CoA synthetase bubblegum family member 1)
- ADIPOR2 (adiponectin receptor 2)
- AFM (afamin)
- AQP4 (aquaporin 4)
- ARHGAP25 (Rho GTPase activating protein 25)
- ARHGAP35 (Rho GTPase activating protein 35)
- ASGR1 (asialoglycoprotein receptor 1)
- ASMT (acetylserotonin O-methyltransferase)
- ATF7IP (activating transcription factor 7 interacting protein)
- ATG3 (autophagy related 3)
- BAD (BCL2 associated agonist of cell death)
- BAZ2A (bromodomain adjacent to zinc finger domain 2A)
- BCL2 (BCL2 apoptosis regulator)
- BEND5 (BEN domain containing 5)
- CDH6 (cadherin 6)
- CDK10 (cyclin dependent kinase 10)
- CEP57 (centrosomal protein 57)
- CHGA (chromogranin A)
- CLCNKB (chloride voltage-gated channel Kb)
- CLTB (clathrin light chain B)
- DHRS2 (dehydrogenase/reductase 2)
- DHRS9 (dehydrogenase/reductase 9)
- DSP (desmoplakin)
- ECEL1 (endothelin converting enzyme like 1)
- EIF2S2 (eukaryotic translation initiation factor 2 subunit beta)
- EPB41L1 (erythrocyte membrane protein band 4.1 like 1)
- G3BP1 (G3BP stress granule assembly factor 1)
- GAR1 (GAR1 ribonucleoprotein)
- GATA3 (GATA binding protein 3)
- GPC4 (glypican 4)
- IGFBP3 (insulin like growth factor binding protein 3)
- ISG20 (interferon stimulated exonuclease gene 20)
- KCNJ12 (potassium inwardly rectifying channel subfamily J member 12)
- KDM6A (lysine demethylase 6A)
- KLK8 (kallikrein related peptidase 8)
- LPGAT1 (lysophosphatidylglycerol acyltransferase 1)
- MTERF3 (mitochondrial transcription termination factor 3)
- NCKAP1 (NCK associated protein 1)
- NPM1 (nucleophosmin 1)
- NPM3 (nucleophosmin/nucleoplasmin 3)
- NPR2 (natriuretic peptide receptor 2)
- NPY4R (neuropeptide Y receptor Y4)
- NRP1 (neuropilin 1)
- PPP2R3C (protein phosphatase 2 regulatory subunit B''gamma)
- PRKAR1B (protein kinase cAMP-dependent type I regulatory subunit beta)
- REX1BD (required for excision 1-B domain containing)
- SPEN (spen family transcriptional repressor)
- TAF1D (TATA-box binding protein associated factor, RNA polymerase I subunit D)
